Organism: Homo sapiens
Source: Harmonizome dataset DeepCoverMOA Drug Mechanisms of Action
Set type: drug perturbation
Association: gene-small molecule associations by differential expression of gene following small molecule perturbation
Measurement: protein expression by mass spectrometry

High expression (97):
TP53I3, CDKN1A, MDM2, TP53, SULF2, SERPINB5, TNFRSF6B, ZMAT3, CCND1, PRODH, FAS, SERPINE1, EPN3, MIMS2, FDXR, CASZ1, SUGCT, RRM2B, GDF15, DGKA, RINL, APOBEC3C, TMEM63B, GALNT5, LPIN3,
HNRNPU, PSTPIP2, SESN2, TFDP2, LAMA3, TAB3, ATXN3, EPS8L2, ICAM5, SYTL1, TTYH3, CMBL, COQ8A, CDKN1B, PROCR, SFN, EEF2KMT, ABHD4, RASAL1, PTPRE, ARVCF, CPEB3, TDG, RAB3A, TIGAR,
TINAGL1, MICALL1, PTGES, MVP, PHLDA3, SEMA3B, GPX1, MAPKBP1, STK17A, DAP, TEP1, HSPG2, RETSAT, ADAMTS7, ADGRG1, TM7SF2, CPE, PGGHG, FHL2, KSR1, EFNB1, ASIC1, LENG9, KAT6B, RBL2,
LYPLA1, BAX, SLC27A1, IKBIP, MKNK2, BLOC1S2, PLCD3, SACK1F, CST3, TP53I11, SNCG, ITPKC, CES2, ALDH1A3, TRAF4, GBE1, TNFSF9, PLSCR3, PHYKPL, GPR180, PML, STAT3

Low expression (100):
PARP8, E2F2, BIRC5, CCNB1, UBE2C, WDR76, TK1, CDC20, TPX2, ANLN, AURKA, AURKB, BUB1, EXO1, MCM10, CDCA2, CCNE2, CCNA2, KIF2C, CKAP2L, PRR11, GMNN, CDCA8, TRAIP, CKAP2,
CEP55, FOXM1, PLK1, CCNB2, HMMR, CLSPN, FBXO5, SGO2, GTSE1, DEPDC1B, DTL, ESCO2, KIF20A, TTK, DLGAP5, KIF22, TACC3, ECT2, NEK2, PCLAF, PTTG1, NUSAP1, SHCBP1, INCENP, CDCA5,
RACGAP1, KIF18B, CDC7, KIF11, UBE2S, TOP2A, DONSON, KIFC1, KIF18A, ASPM, USP37, RGS3, KIF20B, KNL1, DUOX1, CENPE, CDC25B, DEPDC1, RAD51, KIF23, PSRC1, STIL, CDC25C, NDC80, SGO1,
MIS18BP1, CDCA3, SUV39H1, ITGB3BP, SACK1D, CENPF, PRC1, ZWINT, SLBP, RAD51AP1, MYBL2, RAD54B, ESPL1, HJURP, SKA2, SKA1, CDT1, ARHGAP11A, BUB1B, FAM111B, SPDL1, PHF19, RRM2, CPAP, E2F7

Gene list: Idasanutlin
Link: https://pubchem.ncbi.nlm.nih.gov/compound/53358942
